# sitosterol

Organism: Homo sapiens
Source: DSigDB
Evidence: expression signature from Connectivity Map microarrays

Down in HL60 cells (1):
- FKBP5 (FKBP prolyl isomerase 5)

Up in MCF7 cells (1):
CFDP1
